GSE100676_1_v_0_nitrate_human
Homo sapiens, Harmonizome dataset RummaGEO Drug Perturbation Signatures

human coronary artery smooth muscle cell passages 5 6 agent vehicle control hcasmc vs no2 human coronary artery smooth muscle cell passages 5 6 agent cla hcasmc (RummaGEO, )

Study: GSE100676
Link: https://rummageo.com/term-search?q=GSE100676
Set type: drug perturbation
Association: gene-drug perturbation associations by differential expression of gene following drug perturbation
Measurement: gene expression by RNA-seq

Increased expression (61):
- YWHAG (tyrosine 3-monooxygenase/tryptophan 5-monooxygenase activation protein gamma)
- LNPEP (leucyl and cystinyl aminopeptidase)
- UBR5 (ubiquitin protein ligase E3 component n-recognin 5)
- ADGRL2 (adhesion G protein-coupled receptor L2)
- PPP1R15B (protein phosphatase 1 regulatory subunit 15B)
- FBXO30 (F-box protein 30)
- EIF4G3 (eukaryotic translation initiation factor 4 gamma 3)
- KLF10 (KLF transcription factor 10)
- ATP8B1 (ATPase phospholipid transporting 8B1)
- CYP1B1 (cytochrome P450 family 1 subfamily B member 1)
- GPATCH2L (G-patch domain containing 2 like)
- ANKRD44 (ankyrin repeat domain 44)
- SLC7A11 (solute carrier family 7 member 11)
- PSME4 (proteasome activator subunit 4)
- PDK4 (pyruvate dehydrogenase kinase 4)
- GCLC (glutamate-cysteine ligase catalytic subunit)
- UGDH (UDP-glucose 6-dehydrogenase)
- MEGF9 (multiple EGF like domains 9)
- GTF2E1 (general transcription factor IIE subunit 1)
- TMTC1 (transmembrane O-mannosyltransferase targeting cadherins 1)
- NSMAF (neutral sphingomyelinase activation associated factor)
- PTGR1 (prostaglandin reductase 1)
- F2RL2 (coagulation factor II thrombin receptor like 2)
- KMT2C (lysine methyltransferase 2C)
- WNK1 (WNK lysine deficient protein kinase 1)
- KLHL20 (kelch like family member 20)
- CDK6 (cyclin dependent kinase 6)
- GARIN5B (golgi associated RAB2 interactor family member 5B)
- GCLM (glutamate-cysteine ligase modifier subunit)
- ANGPTL4 (angiopoietin like 4)
- PDLIM5 (PDZ and LIM domain 5)
- VPS13C (vacuolar protein sorting 13 homolog C)
- KLF11 (KLF transcription factor 11)
- FGF5 (fibroblast growth factor 5)
- ABCA1 (ATP binding cassette subfamily A member 1)
- BTBD7 (BTB domain containing 7)
- TIPARP (TCDD inducible poly(ADP-ribose) polymerase)
- AKIRIN2 (akirin 2)
- HMOX1 (heme oxygenase 1)
- CPT1A (carnitine palmitoyltransferase 1A)
- AMIGO2 (adhesion molecule with Ig like domain 2)
- WDR3 (WD repeat domain 3)
- PLIN2 (perilipin 2)
- ACAA2 (acetyl-CoA acyltransferase 2)
- ECPAS (Ecm29 proteasome adaptor and scaffold)
- NQO1 (NAD(P)H quinone dehydrogenase 1)
- TDP2 (tyrosyl-DNA phosphodiesterase 2)
- SRXN1 (sulfiredoxin 1)
- TXNRD1 (thioredoxin reductase 1)
- GSR (glutathione-disulfide reductase)
- FBXL4 (F-box and leucine rich repeat protein 4)
- LRRC8C (leucine rich repeat containing 8 VRAC subunit C)
- ANKRD40 (ankyrin repeat domain 40)
- AKR1B10 (aldo-keto reductase family 1 member B10)
- HSPH1 (heat shock protein family H (Hsp110) member 1)
- HSPA8 (heat shock protein family A (Hsp70) member 8)
- TLR4 (toll like receptor 4)
- ZKSCAN2 (zinc finger with KRAB and SCAN domains 2)
- STARD7 (StAR related lipid transfer domain containing 7)
- HIPK1 (homeodomain interacting protein kinase 1)
- HAPSTR1 (HUWE1 associated protein modifying stress responses)

Decreased expression (27):
- SAMD11 (sterile alpha motif domain containing 11)
- FIBIN (fin bud initiation factor homolog)
- MT1E (metallothionein 1E)
- METRNL (meteorin like, glial cell differentiation regulator)
- KCNK6 (potassium two pore domain channel subfamily K member 6)
- QPRT (quinolinate phosphoribosyltransferase)
- RND1 (Rho family GTPase 1)
- PLPP3 (phospholipid phosphatase 3)
- SPARC (secreted protein acidic and cysteine rich)
- GTF2H4 (general transcription factor IIH subunit 4)
- GFRAL (GDNF family receptor alpha like)
- ASAP3 (ArfGAP with SH3 domain, ankyrin repeat and PH domain 3)
- SDC4 (syndecan 4)
- PIDD1 (p53-induced death domain protein 1)
- PKIG (cAMP-dependent protein kinase inhibitor gamma)
- COX6A1 (cytochrome c oxidase subunit 6A1)
- OSR2 (odd-skipped related transciption factor 2)
- TCEA2 (transcription elongation factor A2)
- WHR1 (winged helix repair factor 1)
- MAGED2 (MAGE family member D2)
- PROC (protein C, inactivator of coagulation factors Va and VIIIa)
- LCN10 (lipocalin 10)
- ZNF575 (zinc finger protein 575)
- SPEG (striated muscle enriched protein kinase)
- PTTG1IP (PTTG1 interacting protein)
- SERF2 (small EDRK-rich factor 2)
- SLC43A2 (solute carrier family 43 member 2)
